Igf1R Raf1 G12V Samples GSE83083 4
Homo sapiens, Enrichr library RNAseq Automatic GEO Signatures Human

Study: GSE83083
Set type: genes differentially expressed between conditions of a GEO RNA-seq study

Up-regulated or higher (250):
ADAMTS4, AGR2, AGT, AKAP17A, ALDH6A1, ALG12, ALPK1, ANXA6, ARFGAP3, ARHGEF38, ARMCX3, ATF3, ATF7IP2, ATP10A, ATP13A4, BHLHA15, BHLHE40, BRD2, BTN3A1, BTN3A3, C17orf107, CABLES2, CADPS2, CALCA, CBLB,
CBX4, CCDC149, CCDC163, CCL2, CCL20, CCNO, CCNP, CDC6, CDH15, CDK2AP2, CDKL5, CHST1, CLINT1, CLPTM1L, CMKLR2, CNOT3, COG3, COG6, COL1A2, COPA, COPB2, CPEB2, CREB3, CREB3L4, CRELD1,
CRELD2, CTH, CX3CL1, CYB561, DAPP1, DDIT3, DERL2, DERL3, DNAJB11, DNAJB9, DNAJC12, DNAJC3, DXO, DYRK3, E2F7, EDA2R, EDEM1, EIF2AK3, EPB41, EPHA3, ERLEC1, ERO1B, ESRP1, EXOSC6, EXPH5,
FAM174B, FAM222A, FBXL6, FBXO16, FGF2, FIBIN, FICD, FKBP11, FKBP2, FNDC3A, FNDC3B, FOCAD, FUT3, GALK2, GBF1, GDF15, GFPT1, GMPPA, GMPPB, GOLGA2, GOLGA5, GOLPH3L, GOT1, GTPBP2, GZF1,
H3C14, H3C15, HEATR5A, HERPUD1, HID1, HM13, HOOK1, HOOK2, HSD17B4, HSPA13, HSPA5, HYOU1, IBTK, ICA1, ICAM1, IDH1, IDI1, IGF1R, IL21R, IL23A, IL6, IRF1, KAT6B, KCTD14, KDELR2,
KLHDC7B, LAMP3, LARP1B, LOX, LPAR1, LYSMD3, LZTFL1, MAGT1, MANF, MCFD2, MIS12, MON1B, MOSPD2, MSTO1, MSTO2P, MTMR4, MTUS2, MVD, MYDGF, NAMPT, NANS, NFXL1, NIBAN1, NUCB2, NUS1,
OLAH, OSBP, PDE4D, PDE4DIP, PDIA4, PDXDC1, PEG3, PER1, PGM3, PJA2, PLA2G3, PLCXD2, PLPP5, PNP, PNPLA8, PPP1R15A, PRKCZ, PRRC1, PTX3, RAB39B, RAD9A, RGS16, RND1, ROCK1P1, RUBCNL,
RUSF1, RWDD2A, SDF2L1, SEC11C, SEC16A, SEC23A, SEC23B, SEC24A, SEC24D, SEC31A, SEL1L, SELENOK, SEPTIN5, SETX, SGK3, SIL1, SLC25A25, SLC2A10, SLC35B1, SLC35E1, SLC67A2, SLC6A9, SLC7A11, SLFN11, SLFN5,
SND1, SNTB1, SOCS3, SOX6, SPP1, SPX, SRP54, SRPRB, ST6GALNAC4, STOX2, SYNE1, SYVN1, TES, THAP5, TMED7-TICAM2, TMEM125, TMEM214, TMEM50B, TMPRSS3, TNF, TNFAIP3, TOP1, TRANK1, TRIM27, TRIM5,
TRMT9B, TSPAN13, TSPYL2, TTLL7, TUBE1, TULP3, TXNDC11, UGDH, UPP1, VCP, WFS1, YIF1B, YIPF6, ZBTB5, ZBTB8A, ZC3H7A, ZNF165, ZNF222, ZNF555, ZNF614, ZNF699, ZNF70, ZNF75D, ZNF841, ZSCAN12P1

Down-regulated or lower (250):
PARP12, CGAS, TDRP, SMIM12, FBXO41, LTO1, DHX33, SNN, CACYBP, CIAO1, TGIF2, KCNJ12, CD24, KCTD3, MOB1B, RBM38, MVB12B, FKBP4, HSPA1A, TFCP2L1, SRI, LRRC57, PPM1F, BACE2, GOLM1,
EMC4, NDUFB2, TIMM23, ZNF521, OXTR, HSPH1, ANKRD65, C5orf46, EIF2B1, LBH, PCGF3, CSK, CASP6, HSPA4L, EIF2AK4, CAST, CROT, APBB1, MLLT6, OAZ2, FBXO33, BPGM, SESN1, TFDP2, RAB11FIP3,
MAP2K3, MMP15, RFLNB, L3MBTL3, STXBP1, CSTF1, C18ORF21, KIF3C, HSPD1, MECOM, ZNFX1, RAB3B, WDR5, OSGEPL1, SCCPDH, NAE1, NDN, BID, MPLKIP, SMAGP, CCNE1, SMIM10L2A, UBXN2A, TMEM98, RABEP1,
CABLES1, PMS2, PNKD, ZNF28, BAIAP2L1, MCU, ELOA, BCAS4, DDX51, SPINDOC, GNPAT, HES2, BIVM, RHOBTB3, CLNS1A, ULK2, TMEM41A, ASB6, TIMCC, MTMR12, RNF123, ACTBL2, ATXN1L, MIMS2, ORC5,
BMI1, PGM2L1, FHDC1, DNAJA4, MACIR, HSP90AA1, DEPP1, YWHAH, AGO1, RP11-111K18.1, NADK, TM7SF3, HSPA1B, WDCP, H2BC8, RAD1, SERF1B, CRYAB, IFNGR2, BST2, MMP12, SELENOT, TMEM177, FBXW2, KLHL7,
CDSN, RTF1, HIVEP3, B3GALNT1, HMOX1, NDUFA13, VAX2, TMEM229B, BRD3OS, MATR3, GET1, CCND1, ENGASE, STMN1, CEP68, ATG2A, ATP8B4, HDGF, PANK2, HSDL1, ZNF761, SRRM3, UST, JAKMIP3, TSPAN17,
MYO1D, SCO1, KLHL23, HSPA7, CCN3, ZNF468, BAMBI, SPR, TRAF3, MARCHF3, OLFM4, HSPA8, GNAL, SDHD, CAMKK2, TEAD2, TCFL5, THRB, NIT2, WIPI2, SMS, ANKRD1, BEND4, RNF8, KLHL25,
HSPA6, TIPE3, DIO2, TSHZ1, ABTB2, ERAL1, PDK4, ANKRD13A, WASHC5, NSMF, NATD1, NLN, NACC2, KHDRBS3, TGFBRAP1, TBC1D9, RAD23A, LRRCC1, CHORDC1, FBXO45, HAP1, FLNC, FBXO22, RHOBTB1, PHF20,
CALHM5, SHLD2, ENC1, HS3ST2, MBP, C11orf52, TBC1D1, DENND10, TRAK1, WWP1, URI1, DLC1, UBASH3B, SPOUT1, VMA12, NELFCD, SEMA3E, KIF7, UBE2G2, PROM2, CAV1, KLHL21, SLIT2, MAP2K4, MARCKSL1,
SAMM50, PBX3, SELENOW, POLR2D, HPS5, FARP1, SPATS2L, DNAJA1, APOBEC3F, PCDH9, PALD1, C1orf74, TTYH2, COPRS, ITSN1, ZFP92, NEU3, FBXO32, MEGF9, CHMP7, RRP1B, ZNF287, PLA2G7, ASB13, MAVS
